# Targeting Mthfd2 Acute Myeloid GSE81062 1

Organism: Homo sapiens
Source: Enrichr library RNAseq Automatic GEO Signatures Human
Set type: genes differentially expressed between conditions of a GEO RNA-seq study

Up-regulated or higher (250):
A2M, ABCA6, ABCC13, ABTB1, ACCS, ACSM3, ACVRL1, ADAMTS1, ADAP1, ADAP2, ADCY6, ADGRE1, ADGRE3, ALAS1, ALDH4A1, ALOX12, ANPEP, ANXA1, ANXA2, ANXA8, ANXA8L1, APOBR, APOL1, APOL3, ARAP3,
ARHGEF10L, ASPH, ATG9A, ATOSB, ATP2B2, AZIN2, BAK1, BATF2, BBS2, BCL2A1, BST2, BTBD19, BTG2, C1orf54, C1QA, C3AR1, CALHM2, CARD10, CATSPER1, CCDC74A, CCDC88B, CCDC9B, CCL2, CCL23, CCN2,
CCS, CD180, CD244, CD300C, CD33, CD36, CD68, CD79B, CD84, CDS1, CHRNA6, CHST2, CIITA, CIMAP1B, CKB, CLEC12A, CLEC1B, CLEC4G, COL9A2, COPG1, CORO2A, CPPED1, CSF1R, CSRP3, CTSA,
CTSL, CTSZ, CX3CR1, CYP4F11, DDX60L, DES, DHRS9, DKK2, DNAJB2, DRAM1, DYNLT1, EMILIN2, EPAS1, ESRRA, FAHD1, FAM117A, FAM20C, FCGR1BP, FCGR2A, FEZ2, FGD2, FGL1, FGL2, FGR, FLNA,
FYB1, GAS6, GBA2, GBP2, GIPC1, GLA, GLIPR1, GLO1, GPA33, GRIN2D, H2BC18, H2BC5, HCLS1, HIC1, HK1, HK3, HLA-DPB1, HLA-DQB1, HLA-DRB1, HLA-DRB3, HLA-F, HPSE, HSPA6, HSPA7, HSPG2,
HTATIP2, HTRA3, HVCN1, HYAL3, IER3, IL16, IL1B, IL4R, INHBA, ITGAM, ITGAX, KCTD11, KCTD17, KIAA0319L, KLHL30, LAMB3, LCP2, LGALS3, LGALS3BP, LILRA1, LILRA5, LILRB1, LILRP1, LRRK2, LTBR,
LTK, MAPRE3, MKNK1, MMP2, MMRN2, MS4A14, MS4A6A, MS4A7, MTMR11, MVP, MYL9, MYOM1, NABP1, NCF1, NCF2, NPTX2, NQO1, NUDT16, PCGF2, PCTP, PCYOX1L, PDE4B, PECAM1, PIPOX, PLA2G15,
PLCB2, PLEKHN1, PRAME, PRKAR2B, PROCR, PSEN2, PSTPIP1, PTAFR, PTGS1, PTPN6, PTPRO, RADX, RASGRP4, RBKS, RERGL, RETREG3, RGS14, RGS8, ROGDI, RP1-34B20.21, RP11-848G14.5, RPS6KA4, S100A4, S1PR3, SASH1,
SASH3, SCIMP, SCUBE1, SELENBP1, SEMA6A, SERPINB1, SERPINI1, SESN3, SH3BP5, SIGLEC17P, SLC12A9, SLC17A7, SLC25A22, SLC2A14, SLC35F1, SLC37A2, SLC44A2, SLC67A1, SLPI, SPIRE2, ST3GAL6, ST6GALNAC2, ST6GALNAC6, STX12, SUCNR1,
TIPE2, TLE6, TLR5, TM4SF19, TMEM51, TMIGD3, TMT1B, TNFAIP2, TNFRSF14, TNNT1, TOB1, TOM1L2, TPMT, TPST1, TUBA1A, TXNRD2, TYMP, TYRP1, UNC119, VAMP3, VASH1, VIM, VMP1, WDR54, ZCCHC24

Down-regulated or lower (250):
ABCA2 AC026348.1 ACSL3 ACVR2B ADD3 ADGRL1 ADIPOR2 ADNP2 AFF3 AGAP1 AKAP7 AKT3 ALCAM ALDH2 ALOX5 ANGPTL2 ANKRD13A ANKRD18B AP000350.10 APOBEC3B ARAP2 ARHGAP19 ARHGAP23 ARID2 ARL6IP6
ATAD5 ATP11B AUNIP AURKB AVL9 BCL2 BET1L BMAL2 BMPR2 CACHD1 CBLL1 CBX5 CD164 CDCA7 CDCA7L CENPH CENPN CENPU CEP57 CEP72 CH507-42P11.8 CHML CKS1B COL1A1 COPS8
CRACR2A CTDSPL2 CTNNAL1 CXCL10 DCAF7 DESI2 DHRS3 DNAH1 DONSON DR1 DSG2 DTL DUT E2F1 ENOSF1 EPB41 ESPL1 EVI5 FAM168B FAM20B FANCD2 FBN1 FGFR3 FIGNL1 FKBP14
FZD4 GALNT18 GPD1L GTF3A H2AZ2 H3P6 HASPIN HAUS2 HERC5 HIRIP3 HLTF HOXC4 HPRT1 HS2ST1 IFIT2 IFIT3 IGFBP2 INIP IQGAP3 IQSEC3 IREB2 ITPRIPL2 JADE1 JAG1 KCNK5
KCNQ3 KIF2C KRAS LIN9 LNPEP LPP LRBA LRRC37A4P LSM11 LSM3 MAGOHB MASTL MBNL2 MBNL3 MBTPS1 MCM6 MCM9 MED21 MEGF9 MGLL MIB1 MLC1 MPZL1 MRPL50 MTHFD2
MTPN MYCBP2 NCAPH2 NEDD4 NEIL3 NEMP1 NEMP2 NFIX OASL OBSCN OSBPL8 PAX5 PAX6 PBRM1 PBX3 PCNA PDP2 PEX26 PKD1P6 PKMYT1 PLA2G6 PLCL2 PLEKHG4 PLS1 PM20D2
PODXL PPP1R15B PPP6R1 PRDM11 PRDX3 PRKD3 PRR11 PRSS57 PTPN13 PTPN22 PYROXD1 RAB15 RAD51 RAD51L3-RFFL RANBP3L RAP1GAP2 RBM8A RBPJ REEP3 RFC3 RNF144A RP11-1212A22.1 RP11-1277A3.2 RP11-22B23.1 RP11-551L14.7
RP11-958N24.1 RP4-673D20.3 RTTN SCART1 SEPHS1 SEPTIN11 SEPTIN5 SFXN2 SHANK1 SHISA2 SKP2 SLBP SLC25A32 SLC35D1 SLC71A1 SMIM13 SNRNP48 SORD SP1 SP4 SPIB SPIN4 SPOPL SSR1 STRADB
TAF9B TBC1D5 TCF3 TERT TFAM TINCR TMED5 TMEM106B TMEM140 TMEM237 TMPO TOB2 TP53I11 TRAM1 TRIM59 TRUB1 TSLIG3B TSNAX TXNRD1 TYMS UHMK1 UHRF2 USP13 VAMP7 VAT1L
VPS26A VRK1 WDR76 WNT10B XRCC2 ZBTB12 ZBTB32 ZC3HAV1 ZDHHC2 ZDHHC20 ZFP62 ZFTA ZFX ZGRF1 ZMYND11 ZNF100 ZNF141 ZNF384 ZNF431 ZNF521 ZNF569 ZNF708 ZNF714 ZNF718 ZNF738

Study: GSE81062
